# Clofarabine_NCI-H460

Organism: Homo sapiens
Source: Harmonizome dataset Tahoe Therapeutics Tahoe 100M Perturbation Atlas
Set type: drug perturbation
Association: gene-drug perturbation associations by differential expression of gene following drug perturbation
Measurement: gene expression by RNA-seq

Clofarabine perturbation in NCI-H460 cell line (Tahoe Therapeutics)

Increased expression (100):
PTMA, CDH11, EFNA5, ASPH, TMSB10, RPS6, NPM1, CXCL8, HSP90AB1, RPS3, RPL26, HNRNPA2B1, NAMPT, PRRC2C, RPL23, RPS8, RPL37A, HSPD1, RPS12, RPL12, TRIO, NAP1L1, TXNRD1, TFPI2, GAPDH,
RPL19, RPS19, GRAMD1B, GPRC5A, FTL, EIF1, EPB41L3, NEK7, RTN4, RPL35A, CENPF, TM4SF1, RPL36, CRIM1, RPS21, LUC7L3, HNRNPU, RPL13A, SPTBN1, RGS2, HSP90AA1, B2M, RPS27A, SRGN, SLC25A5,
RPL11, EIF3A, MT2A, RPS2, RPL34, NUCKS1, DNAJC5, OGA, PSD3, RPL31, RACK1, RBM39, KYNU, TOP2A, RPL35, RPS29, KTN1, PABPC1, WDR43, NRCAM, DST, TOMM20, MFF, RPL17-C18orf32, TAF1D,
RPLP2, EIF5B, CTSC, MKI67, GOLGA4, COL8A1, RPS4X, TNPO1, PRPF40A, RPS17, RPS27, SET, RPL9, HNRNPH1, RPL18, APLP2, SLC2A3, PCBP2, YBX1, SFPQ, ENAH, ACTG1, RPS23, GDA, TPR

Decreased expression (100):
FN1, CD55, HSP90B1, PDE4D, DPP10, PDE3A, CDH13, AUTS2, P3H2, FNDC3A, WARS1, NBEAL1, P4HB, MAP7, ESYT2, ABL2, HERC4, ERO1A, FTH1, IGFBP3, RABGEF1, DHRSX, IL6, DENND1A, PHLDA1,
COPA, LSAMP, ARIH1, GBE1, CA12, ZC3HAV1, PDIA3, AGAP1, CAMTA1, PTPRM, CHL1, AGTPBP1, DNER, FNIP1, XYLT1, NCOR2, PAG1, SMAD2, RAB31, ARHGEF10, EGR1, GFPT1, TTC28, CTBP2, TENM2,
ATP2B1, RAD51B, ADARB2, SOD2, TPT1, LAMA5, SEC31A, COL5A2, CITED2, MTHFD1L, NDRG1, IFIH1, CUX1, NEDD4L, PM20D1, PDE10A, TMTC2, NR4A2, HILPDA, PRELID2, KDM7A, C1D, PRKN, NCKAP5, AGR2,
NR4A3, SOX6, CRTC3, HBP1, SVIL, DDX60, STC1, ERO1B, GRB10, SDK1, OGDH, MAGT1, CD44, CTNND2, TENT5A, TMEM135, SLC16A6, SEL1L, TENM3, OASL, INTS6, C9orf153, SQSTM1, WSB1, RORA
